# ZNF107

Organism: Homo sapiens
Source: CM4AI KOLF21J CRISPRi Gene Perturbation Atlas, Harmonizome

Up-regulated genes (206):
AKNAD1 GCSAM TRAF3IP3 GBA3 UPK1A TPD52L1 LDHC TNFSF15 ALX4 H2BC3 P2RX3 IRX3 MYH7B WSB2 SMPD3 HRG SERPINA11 ADAMTSL5 PNMA8B OARD1 PHOX2A SLC22A6 EEA1 PRSS41 PGLS
MAEL CTDSP2 OR56B1 YIPF7 STX3 SPATA22 DSC1 LONRF3 UFM1 POMGNT1 CD19 CYP3A7 GAS7 KCNK15 CCNA1 BLK OR5A1 VSX2 SLC25A41 MSC CLEC4G SPAM1 AQP7 DBN1 UPK3A
APOBEC3G VIT IL22RA1 ZMYND10 KCNA5 ZBP1 RNF19A PABPC1L2B SLC25A45 MTRES1 IL40 LPO C5orf46 PTGER3 DCT GATA1 ADRB2 THSD4 TMCO2 LRRC15 GREM1 OR2D2 XKRX APOL3 ANKRD62
DYNLRB2 SPATA45 R3HDML CD3G PARK7 ZP3 ELP4 RDH12 H2BW2 SMIM10L1 DNAJB13 C22orf31 CPE PTPN22 OR14A2 TPPP TLR4 PLOD3 GPR26 ERGIC1 MFNG MS4A13 TREX2 TCP11 UMODL1
LRRC24 C1QTNF9 CMTM7 LHFPL7 PDIA2 SMG5 NKX2-6 AMH ARHGAP40 KLRF2 OOSP4B PSMA8 PCK2 ABCG5 MUC1 MEIKIN DNAAF1 PRG4 PASD1 H4C14 ANGPTL8 QRFP OR5V1 NKPD1 FMO1
LEF1 PSMA6 AKR7A3 NUTM2B SIX3 MROH5 C2orf66 ANGPTL7 SIRPB2 CFP ITGBL1 FKBP1C PLIN4 GABRR2 DNAH3 TIGD3 NOB1 ORM2 NANOGNB CAPN11 SCML2 MYOT ASAH2 NDRG1 CRHR1
LY6L PCDHB13 GOLGA6L10 TMEM132E MOS MYF6 OOSP3 IL4 KCNA7 C8G PCDHAC1 SGCA RTL9 ANGPTL3 NEU3 GDF6 SLC35A3 ACRBP BPIFB1 NRROS CHRFAM7A VXN AFG2A UNC13C OR51M1
ZNF575 TMEM276-ZFTRAF1 MRPL28 SHISA8 TAS2R43 THPO GFPT2 GSTT2 PRRT1B CIB3 MAFF UNC93A BMP5 LAG3 ARNT HIC1 EXD1 C3orf22 CLEC20A RASL10A NRAP SMCP PCDHGA11 BLNK CIB4
CSTL1 NPHP4 GTPBP2 LCN12 TDRD10 DKK1
